Gene list: Chlortetracycline
Species: Homo sapiens
Database: Enrichr library LINCS L1000 Chem Pert Consensus Sigs
Set type: genes differentially expressed after treatment with a drug or compound
Resource: https://maayanlab.cloud/sigcom-lincs/#/Download

Up-regulated or higher (249):
ADGRG6 ADH1C ADIRF ADRB2 AGR2 AHNAK2 ALCAM ALDH1A1 ALDH2 ALOX5 ANXA6 AOC3 AP1S2 AP2M1 ARPP19 ASPN ATF3 ATP6V1D BAD BASP1 BCHE BCL2A1 BEX3 BNC2 BPHL
C1QTNF3 CALD1 CALML3 CANT1 CAP2 CAPG CAPNS1 CASP2 CD200 CD48 CDC45 CDH2 CELF2 CFAP20 CFH CHD1 CHIC2 CHN2 CHP1 CKB CLDN1 CLDN4 COBLL1 COCH COPS2
CRCT1 CREBL2 CSRP1 CST3 CTNND1 CTSH CTSK CTSS CTSZ CYBB CYCS CYP4B1 DCN DDX21 DDX24 DEK DES DKK1 DMD DYNLL1 ECI2 EHF EIF2S3 EIF5A ELOVL5
ENPP1 EPYC EZR FBN2 FGFR3 FGFR4 FHOD3 FIS1 FMO1 FOSB FUT8 FXYD3 FXYD6 GATA6 GCH1 GDF15 GDI2 GPR137B GPR161 GPX2 GRB14 GSAP GSTO1 GUCY1A1 HELLS
HERC5 HERC6 HNRNPL HPGD HSPB8 IFI27 IFI6 IFIT1 IGF1 IL1RN ISG15 KIF5B KLHL23 KRT13 KRT2 LSM2 LSP1 MALT1 MAP7 MAPK6 MARCKSL1 MATN2 MBP MCAT MCCC1
MEF2C MLPH MNAT1 MNDA MORC4 MOXD1 MRPL58 MSMB MTCL1 MTHFD1 MX1 MYL9 MYO5C MYOF MZT2A NEBL NEDD9 NFKB2 NOX4 NPIPB3 NR4A2 NUP153 NUP85 NUTF2 OAS1
OAS2 OAS3 OGN PALMD PBX1 PCK2 PCP4 PDLIM3 PDLIM5 PDZRN3 PHLDA2 PIN1 PJA2 PLA1A PLAC8 PLBD1 PLEK2 PLEKHA5 PLN PLS3 POLR2I POLR3B PPP1R15A PPP1R3C PPP2CA
PPP2R5E PRELP PRKCZ PRR7 PRUNE2 PTGIS PWP1 RAB15 RANBP1 RASSF2 RER1 RFC2 RNF128 RPS4Y1 RSAD2 S100P SCEL SEC23A SEMA3C SEMA6A SFRP4 SH3GLB2 SHMT2 SHTN1 SLC12A2
SLC17A3 SLC19A2 SLC27A2 SLC44A4 SMC1A SORBS1 SORD SPARCL1 SPATS2L SPINK5 SPON1 SQOR SRC SRPX SSR3 ST3GAL5 STAG2 STEAP1 STK10 STX7 TBC1D8 TBC1D9 TBCB TFF1 TFF3
THBS1 TIAM1 TJP2 TMPO TNFSF10 TOX3 TPPP3 TRIM38 TSPAN1 TSPAN8 TSPO TTC39A TUBB TUBB2A TUBB2B TUFT1 TYRP1 UGCG UPK1A USP18 WFDC1 ZBTB20 ZDHHC11 ZNF652

Down-regulated or lower (247):
ACSL1, ADGRL2, ADM, AGO2, AK5, AKR1B1, ALAS2, ALG8, AMMECR1, ANXA1, APOB, ARMCX6, ASS1, BMP2, C3, CCL4, CCND2, CCNE1, CD209, CD247, CD40, CD8A, CDC20, CDC25B, CDC42,
CFB, CHI3L1, CHI3L2, CHST2, CLC, CLCA2, CLEC11A, CNOT4, CP, CPM, CPSF1, CRABP1, CTNNA2, CTSV, CX3CL1, CXCL8, CYP1B1, DEFA4, DENND1B, DEPP1, DEPTOR, DERL1, DHRS3, DSG3, EGLN1,
EI24, ENG, ERP44, FBXO11, FGB, FGG, FKBP11, FNDC3A, FOXD1, FSD1, G6PD, GABRE, GABRP, GALNT2, GAP43, GATA2, GATAD2A, GNAS, GNLY, GOLGA8A, GOLM1, GPAA1, GRB7, GRIK2, GTPBP8,
GZMA, GZMH, HBD, HMG20B, HP, HSF1, HSPA1A, HTATIP2, HYOU1, ID1, ID3, IFI16, IFITM1, IGF2BP3, IGFBP5, IGLL1, IKZF1, IL13RA2, INSR, IRS2, ISYNA1, ITGAE, ITK, ITM2C, JAKMIP2,
JMJD6, KCNJ16, KLRB1, KLRD1, KLRF1, KLRK1, KRT14, KRT15, KRT17, KRT5, LBP, LCN2, LEF1, LEPR, LMO2, LPAR6, LPIN1, LPL, LRRN3, LTF, LY6H, LYPD1, MAGEA12, MAGEA3, MAGEA6,
MAGEB2, MAP3K7CL, MFSD12, MMD, MSL1, MSX1, MT1E, MT1G, MT1H, MT1HL1, MT1X, MYBL1, NDRG1, NELL2, NFATC3, NMT2, NOTCH3, NRCAM, NRGN, NTRK2, OLFM4, OPN3, P2RX5, PABPC4, PAK1,
PAX5, PCSK5, PDE2A, PDE4A, PDIA6, PDZK1IP1, PF4, PFKFB3, PGGHG, PIK3R1, PIM2, PLAAT1, PLCB1, PLIN2, PLTP, PLVAP, PNPLA2, POU2AF1, PPBP, PRDX2, PRKAR2B, PRKCQ, PRKD3, PROM1, PSTPIP2,
PTPN4, PTX3, RASGRP1, RBM34, RCBTB2, RNF24, RRAS2, RSF1, RSRP1, S100A8, S100A9, SC5D, SCG5, SCGB1D2, SCGB2A1, SCGB2A2, SCN3A, SERPING1, SF3A2, SFRP1, SGK1, SIRT3, SLC2A5, SLCO3A1, SLPI,
SOCS2, SOS1, SP140L, SRGN, SSBP2, SST, SSX1, STAT4, STC1, STC2, STK17A, STK32B, STUB1, TBC1D31, TEX10, TFPI, TGFB1, THOC7, THSD7A, TKT, TKTL1, TLE4, TLR4, TM4SF1, TMEM100,
TMEM70, TMT1A, TOX, TRIM2, TSPAN7, TXK, TXNDC9, TXNIP, UCP2, VAMP1, VAPA, VIM, VPS28, VTCN1, WNT5A, YTHDF1, ZFP36L2, ZNF195, ZNF22, ZNF423, ZNF468, ZNF580
